EIF2AK1 knockdown 96h HCC515
Homo sapiens, Enrichr library L1000 Kinase and GPCR Perturbations

Set type: genes differentially expressed after knockdown, knockout, mutation or overexpression of the named gene
Resource: https://clue.io/

Up-regulated or higher (300):
CCDC40, LHX5, TARDBP, TLE6, DRD4, OGFOD2, LPO, LBX1, IGH, REV1, ZNF771, TTLL5, MLL4, PPP1R3D, FAM182B, CHST8, MUC7, TMEM97, FASTKD4, IDUA, RPS28, CGREF1, MEGF6, TRAF2, MAMLD1,
FOXB1, NDUFA2, WNT1, KCNMB3, SPHK2, KCNH4, SACK1E, CPLX2, HNRNPD, CABP5, GPR135, BTD, DNM1, ASIC3, OR7E19P, DHDDS, LCAT, APBA1, FAM110D, MTNR1B, TTC21B, PTEN, RBMXL2, NME8, ETV3,
RTEL1, PSMG2, RASGRP2, GPR157, POLQ, MTHFS, NLRP1, LHB, CATSPERB, UBXN1, SERGEF, MBL1P, EML3, GUCA1B, TCF15, FOXL1, TSSK2, MMP20, FANCC, KCNC2, PURA, NAGLU, SURF1, SCN10A, BCL2L10,
LY6G5C, SLC25A42, ATP6V0A2, RXFP3, PPY2P, CCDC82, CELSR1, PAX8, NTN3, CDH20, MVD, MIP, CCDC57, TFDP3, ATXN7L1, KRTAP5-9, VPS13A, TBX10, NKX2-8, POU2F2, LYZL6, ADCYAP1R1, CT62, CCIN, FGF3,
GOLGA6A, KEAP1, VPS13C, BRF1, CFAP74, BMP8B, ANAPC13, GPR12, SIM1, MCF2L-AS1, MYH7B, IRX5, PRB4, CCDC28B, GCM1, YIF1B, CHRND, PRPS1L1, XCR1, CPLANE2, ACRV1, DZIP3, OGFR, ABCC5, DRC3,
IKZF4, BAZ2B, TRPM3, DDX43, LRIT1, POU3F3, BRWD1, LINC00472, BECN1, HEATR3, MRPL46, PTPN21, MAGEC2, SLC7A6, ZNF518A, VPS50, PRM2, SACM1L, BAZ2A, WAS, AFF1, WDR44, FDPS, GAK, ROM1,
OTUD7B, OTOR, GABRA6, CRYBA4, CELA2A, GUCY2F, RAB4B, USP34, CREBZF, ZNHIT2, DKKL1, TSGA10, ENOX2, NFATC1, CFAP44, TRGV5, CACNA1I, VCX2, NLGN3, SEC14L4, KCNQ4, FOXD3, ST3GAL4, NPHS1, SCN5A,
MLNR, HLA-DRB6, S100A4, GOLGA2P5, PEX16, CHRNA6, RCVRN, RPS2P45, CDC14A, CCNF, ITGB1BP2, VPS11, CHRNA4, ARID4B, CADM4, ATXN8OS, OTUD4, BMP8A, RBM12B-AS1, ZBTB7C, FNDC8, HDC, KRT19P2, NBR2, NCOR2,
RPS10, ERO1B, NXF2, MYH15, ADAM9, MAN1A2, RUNX2, PIKFYVE, KIF24, KCND3, TNFSF11, ANGPT4, AAK1, ADAM5, SEC31B, NSUN7, GNAT3, ADAMTSL2, ELF2, ETV2, DNM2, ATP11A, ACBD4, PANK3, SNX29,
SHH, C2CD2L, PRRG2, HS3ST1, FUT7, CUL3, PRKN, STK10, RNF126P1, HTN3, DENND2D, CA5B, SYNGR4, SYNGR3, UBXN6, H2BC17, TRAF3IP3, PPARD, C1QTNF3, APH1B, H3C1, TRIM33, LRCH4, TRBC2, AZGP1P1,
OR1G1, H2BC14, LMO1, TRADD, GNRH2, AOC2, FLJ11710, UBQLN3, EZH1, KCNK7, N4BP2L2-IT2, PCNX1, HS3ST3B1, SMURF1, SLC66A3, SCGB1D1, SLC38A12, GIPR, CCDC70, MRPS34, KIFC3, H4C7, MOS, RPA4, ITSN2,
PRDM11, CUL5, ACHE, TCF25, SP3P, LOC100507284, S1PR2, CDK10, PGP, PLA2G2E, HOXB8, NIN, NR2C1, UBTD1, VSX1, GPR25, SLC2A11, SARDH, H2BC13, KNL1, USP2, ATXN2L, CATSPERG, LFNG, RPL7

Down-regulated or lower (300):
ABRAXAS2, ADAM18, ADCK2, ADRA1A, ADRB3, AK5, AKAP5, ALAS1, ANGEL1, ANKH, ARF6, ART1, ASMT, ATG5, ATP2B3, ATP6V1G2, B4GALNT1, BCS1L, BIRC5, BTN2A1, BTRC, C14orf93, C5orf22, CACNA2D1, CANT1,
CBFA2T2, CCDC134, CDC27, CDC5L, CDH8, CDKL5, CEACAM21, CEP250, CFAP70, CHAT, CHRNB3, CIITA, CLDN11, CMKLR1, CNTFR, CNTN2, COX10, CSNK2A1, CYP2A7, CYP2U1, DAPK2, DARS2, DCC, DHRS7, DKFZP434C153,
DLGAP2, DLX6, DNAH2, DOCK5, DPYSL4, DUSP21, EDA2R, ELAC1, EPB41L1, EPHA5, ERBB3, EYA3, FAM76A, FARS2, FCAR, FETUB, FGD1, FGF23, FKBP4, FLJ20712, FOXC2, FOXRED2, FRMD8, FRS3, FZD8,
GAB1, GABRB2, GART, GDNF, GEMIN2, GFRA2, GJA9, GLI2, GLP1R, GLRX3, GML, GMNN, GNAO1, GNL3LP1, GOLT1B, GPR31, GPR37L1, GPR75, GPRIN2, GRIN2B, GRM1, GVINP1, HECW1, HFE, HTR3B,
HUNK, IDH3B, IKZF2, IL12RB1, INE1, INTS9, KALRN, KCNA4, KCNB2, KCNC4, KCNIP2, KCNJ9, KIF17, KIFC1, KIR2DL1, KLF17P1, KLHL22, KLHL35, KMT2D, KRT32, KRT35, LINC01558, LOC100128640, LOC100288594, LOC100294145,
LOC100507009, LOC145678, LOC157627, LRAT, LRRC37BP1, MAFK, MAP3K13, MAST2, MAU2, MAVS, MAX, MBTPS2, MC1R, MC5R, MCM3AP, METTL5, MIEF1, MIF, MKRN3, MOGAT2, MRPS12, MTHFSD, MTMR8, MYBPC3, MYCNOS,
MYO15A, MYO5A, NAA80, NALF1, NCKIPSD, NDST1, NDST3, NEUROD6, NF2, NOCT, NPY4R, NR1I2, NR2E3, NSFL1C, NTNG1, NUDT7, NUSAP1, OCM2, OR12D3, OR1E1, OR1F1, OR2B6, OR2H1, OR3A3, OR7C1,
P2RY4, PACC1, PARP1, PAX3, PCDHA2, PCDHGB6, PCNA, PEAK1, PELP1, PES1, PHAF1, PHF24, PIK3C2G, PIN1P1, PNO1, POM121L2, POTEKP, POU6F1, PPARA, PRAMEF11, PREX2, PRKDC, PRR3, PSG11, PSMB2,
PSMD9, PTGDR, PTPN18, PTPRA, PXN, R3HDM1, RABEP1, RAD51B, RAD51C, RAD52, RANBP1, RANGAP1, RBBP9, RBCK1, RECK, RGS3, RGSL1, RHO, RORB, RPGRIP1, RPIA, RPS6, RPS6KA6, S100A13, SCN2B,
SEMA4F, SGK2, SHC3, SHPK, SLC11A1, SLC11A2, SLC15A1, SLC16A10, SLC19A4P, SLC22A13, SLC24A1, SLC5A4, SLC67A1-AS, SMG8, SNX15, SOX1, ST7L, STAMBP, SULT4A1, TAAR3P, TACR1, TARS2, TAS2R14, TBC1D29P, TBCD,
TCP10L, TEDAR, TEX13B, TFAP4, TFB1M, TMEM151B, TMEM209, TMEM230, TMEM238L, TNKS, TOP3A, TP53TG5, TPMT, TRBV10-2, TRHR, TRIB3, TRIM26, TRIM48, TRMT1, TRMT9B, TSR2, TTC4, TUB, TUBGCP2, ULBP1,
UNC45A, USP22, USP33, VCPIP1, VPS45, VPS53, WDR76, WFDC8, WIZ, XRCC6, ZFYVE9, ZKSCAN3, ZKSCAN4, ZMYM3, ZNF133, ZNF280B, ZNF286A, ZNF287, ZNF343, ZNF480, ZNF550, ZNF74, ZNF835, ZSCAN26, ZSWIM1
